Organism: Homo sapiens
Source: Enrichr library LINCS L1000 Chem Pert
Set type: genes differentially expressed after treatment with a drug or compound
Resource: https://clue.io/

Up-regulated or higher (52):
SH3BP5 BAZ2A HLF TATDN2 TMT1A CD84 CLDN15 DNASE1L1 SYK CDV3 HEBP1 COL10A1 IFNA2 AQP1 BMP7 BAHCC1 ASIC2 CPN2 ERG XBP1 HLTF FGF5 CACTIN ADAM17 DCAF8
BMP10 HTR5A ARL6IP4 PPP2R5D CHRNG AP1M2 NUP93 ARIH1 CCNH NPC1 OLFML2B RPN1 CSNK1E CCHCR1 SLC5A6 CCL18 COPZ1 DLGAP4 KLF3-AS1 MBNL1 ACAA2 OTOF FAM149B1 CYP51A1 AKR1B1
CD40 ZNF287

Down-regulated or lower (81):
ACOX1, ACTB, ACTL7A, ADAMTS7, ADH5, AGK, ALDH3A2, ALDH9A1, ALDOA, AMD1, ANKRD12, APRT, ASCL1, ATP2A3, ATP2B1, ATP2C1, ATP5ME, ATP5MJ, B3GNT3, B4GALT7, BBIP1, BEX4, BMP15, BNC2, CACNA1I,
CALCRL, CALU, CASKIN2, CCDC144A, CD81, CDC14A, CENPC, CES3, CLEC1B, CLN3, CLOCK, CLPP, CNOT3, CRY2, CSGALNACT2, DHRS2, DR1, DUSP3, EDA, EMX1, EP300, EPB41L1, ERGIC3, ETF1, GALR1,
GAR1, GJD2, GM2A, GNG5, GRB7, HLA-DMB, HSPH1, HUNK, HUS1, IDH3G, IGFBP1, IGHA1, IGSF3, IL22RA1, KLK13, KRT10, LSR, MBNL2, MELK, MFNG, MYL9, NRIP3, NSUN6, NTRK2, PLS1,
PLSCR1, PRKCI, PROS1, PSORS1C2, TM9SF3, USP14

Gene set: CPC011 A549 24H-vincristine-10.0
